Organism: Homo sapiens
Source: Harmonizome dataset LINCS L1000 CMAP Signatures of Differentially Expressed Genes for Small Molecules
Set type: small molecule perturbation
Association: gene-small molecule associations by differential expression of gene following small molecule perturbation
Measurement: gene expression by L1000 assay

Increased expression (38):
1060P11.3, ADGRG2, AHR, ASNS, BAD, C1RL, CFH, DMD, EIF5A, FKBP1B, IFI6, IGFBP7, IGKC, IGL, ITGBL1, JAG1, LEPR, LXN, LYZ, MFAP5, NLRP2, NPEPL1, PEG10, PIGB, PLA2G4A,
PLAC8, PLS3, PROS1, RAB4A, RABGAP1L, RNASET2, SCG2, SLPI, SORBS3, SOX4, STAT1, TIMP3, VAMP8

Decreased expression (32):
- AKR1C1 (aldo-keto reductase family 1 member C1)
- AKR1C2 (aldo-keto reductase family 1 member C2)
- ALOX5 (arachidonate 5-lipoxygenase)
- ATP2B1 (ATPase plasma membrane Ca2+ transporting 1)
- CLCA1 (chloride channel accessory 1)
- CLDN3 (claudin 3)
- CXCL1 (C-X-C motif chemokine ligand 1)
- DEFA5 (defensin alpha 5)
- DNAJB6 (DnaJ heat shock protein family (Hsp40) member B6)
- ENC1 (ectodermal-neural cortex 1)
- FGF13 (fibroblast growth factor 13)
- IDI1 (isopentenyl-diphosphate delta isomerase 1)
- IER5 (immediate early response 5)
- IGFBP5 (insulin like growth factor binding protein 5)
- IL1R1 (interleukin 1 receptor type 1)
- IPO13 (importin 13)
- KRT20 (keratin 20)
- LTF (lactotransferrin)
- MME (membrane metalloendopeptidase)
- MMP7 (matrix metallopeptidase 7)
- NAMPT (nicotinamide phosphoribosyltransferase)
- NDP (norrin cystine knot growth factor NDP)
- OLFM4 (olfactomedin 4)
- PDZRN3 (PDZ domain containing ring finger 3)
- SERPINA1 (serpin family A member 1)
- SPON1 (spondin 1)
- STC1 (stanniocalcin 1)
- TBX3 (T-box transcription factor 3)
- TMEM158 (transmembrane protein 158)
- TNIP1 (TNFAIP3 interacting protein 1)
- TPSAB1 (tryptase alpha/beta 1)
- VCAN (versican)

Set: BRD-K02708799_GSK-1059615_HCC515_24_h_0.12_um
